Gene set: Ebf1 OE mouse GSE2192 sample 860
Species: Mus musculus
Database: Enrichr library Gene Perturbations from GEO
Study: GSE2192
Set type: genes differentially expressed after knockdown, knockout, mutation or overexpression of the named gene
Resource: http://www.ncbi.nlm.nih.gov/geo/

Up-regulated or higher (310):
Pdhb, Acat2, Uqcrb, Ak2, Ndufs5, Fmc1, Mtch2, Aldh1a7, Tkt, Grpel1, Qdpr, Ppp2r1b, Pdha1, Mrpl37, Prkaca, Thrsp, Ifi27, Rpl39l, Lpin1, Sod1, Sncg, Hmgb3, Psmb3, Cox17, Uqcrh,
Tspo, Tomm7, Dld, Ndufs6, Sdhb, Dlat, Acads, Pfkl, C9orf72, Fabp5, Mgst1, Ndufb3, Acsl1, Nsdhl, Aldh9a1, Timm13, Gpd1, Coro1b, Hprt1, Ifi27l2a, Rarres2, Micos10, Pck1, Eef1a1, Gsk3a,
Arxes2, Idi1, Hibadh, Cebpb, Atp5po, Kcnk2, Scd1, Adipoq, Reep5, Retsat, Slc25a5, Ca3, Hspa8, Aifm1, Lrrc59, Mrpl51, Marchf6, Alas1, Ech1, S100a1, Eif4a1, Ptms, Phb2, Eci2, Ndufs2,
Ppia, Atp5c1-ps, Atp5f1e, H2-Q7, Akr1b8, Cox6a1, H2af-ps2, Lonp2, Ndufv1, Sucla2, Acaa1b, Atp6v0b, Hsdl2, Eri2, Bckdhb, Cmpk1, Acox1, Prxl2a, Uqcr11, Suclg1, Mknk2, Coq9, Atp5f1d, Rtn3, Hsd17b4,
Ogdh, Cox7c, Ces1d, Cox5b, Atp1b3, Fh1, Acaa1a, Pcyox1, Rhox5, Timm23, Angptl4, Hsp90aa1, Romo1, Fasn, Mrps34, Mrpl16, Ndufa2, Dhrs4, Ndufa6, Crat, Ndufb7, Slc25a10, Mlf2, Nop10, Impdh1,
Cox7b, Gcsh, Sod2, Ndufb9, Ndufb5, Tpi1, Atp5mj, Ybx3, Gapdh, Hadhb, Sdhaf1, Dgat1, Mrpl34, Ubb, Ndufa7, Dnaaf10, Mrpl12, Atp5mk, Higd2a, Atp6v1e1, Aldoart2, Gm10221, Tob1, Atp5k-ps1, Pgm2,
Eci1, Akr1b1, Hspa9, Chchd3, Slc25a1, Cyb5b, Ppp2r5a, Adig, Plin2, Adipor2, Mgst3, Fth1, Rnf11, Cdkn2c, Ndufa9, Uqcr10, Cidec, Rab5if, Mpc2, Acaa2, Akt2, Pgk1, Anxa2, Bkgd, Scp2,
Cfd, Ivd, Fdps, Plin4, Pgam1, Ppa1, Fah, Hspd1, Aldoa, Idh1, Chpt1, Ndufa8, Ywhab, Prdx3, Cavin1, Aco2, GM19491, Pdk4, Tfrc, Ndufs3, Traf4, Nabp1, Polr2l, Micos13, Cmbl,
Cat, Sdhc, Dipk1b, Ndufc1, Mrpl20, Bcap31, Gpx4, Fabp4, Tmem147, Gnpat, Hspe1, Sdhd, Uqcrq, Cycs, Dbi, Scd2, Etfdh, Ldhb, Etfb, Ndufa5, Cyc1, Psme2, G0s2, H2ac6, Decr1,
Pabpc1, Ormdl3, Mrpl30, Sorbs1, Psma6, Hmgcs1, Dlst, Acly, Pcx, Trp53inp2, Ywhag, Psmb7, Atp5f1a, Echs1, Ldha, Ndufa3, Cox6c, Ndufab1, Acadl, Ubc, Cyb5a, Pim3, Scarb1, Ndufb8, Samm50,
Lipe, Slc1a5, Gk, Ndufv3, Ndufb11, Hsd17b12, Ndufb10, Prdx1, Abhd5, Marchf5, Bcl2l13, Lrrc58, Agpat3, Reep6, Slc25a39, Ndufv2, Mdh2, Npc2, Atp5f1c, Me1, Ndufb2, Fads1, Ndufs1, Clic4, Psma1,
Lpcat3, Idh3g, Mmut, Ubd, Cpt2, Ephx2, Etfa, Psat1, Mrap, Hipk2, Saraf, Gstz1, Uqcrc1, Pnpla2, Uqcrc2, Ftl1-ps2, Cs, Ndufb6, Prnp, Cox7a2, Acadm, Lpl, Pgls, Hadh, Gpi1,
Ndufa13, Chp1, Mrpl18, H2bc4, Taldo1, Msmo1, Ghitm, Cavin2, Mccc1, Arl4a

Down-regulated or lower (290):
Cpe, Itgb1, Cd99, Clic1, Sec61g, Eef1d, Stmp1, Mela, Man2a1, H19, Ddx39b, Polm, Cst3, Brk1, Fbln2, Snrpg, Postn, Ifitm3, Col6a2, Clec3b, Crtap, Rabac1, Hnrnpd, Snu13, Rps15a,
Dstn, Ndrg1, Ddb1, Ptgis, Lrp1, Fam3c, Tuba1c, Anapc5, Ugdh, Rpl21, Rpl19, Prrx2, Tuba1a, Hnrnpm, Rpl7, Id2, Fn1, Nsa2, Fkbp9, Cbx6, 9530068E07Rik, S100a6, Myh9, Ikbip, Lum,
Lpar1, Snhg1, Tmsb4x, Itm2b, Hsp90ab1, Arhgef25, Rpl6, Rpl5, Atp6v1g1, Tmsb10, Marcks, Mt2, Rps3, Gas1, Ddah2, Lima1, Serpinf1, Pcolce, Col3a1, C3, Gm15772, Rbp1, Rps27a, Plp2, Rack1,
Gsn, Fzd2, Cnn2, Rplp1, Pcdhga10, Col1a1, Rac1, Rpl18, Txndc5, Btf3, Snrp1c-ps2, Cd34, Nucleolin, H3f3b, Anxa1, Rps16-ps2, Rps2, Txn1, Rps28, Ptma, Fstl1, Rrbp1, Psd, Calm1, Pfn1,
Ctnnb1, Atp5if1, Rpl37, S100a11, Septin7, Tubb5, Ddx5, Dlk1, Emp1, Arhgdib, Cbfb, Ctsl, Anxa4, F3, Cd81, Lmna, Myl12b, H1f0, Morf4l2, Eif4a2, Rpsa-ps10, Maged1, Igfbp6, Ddx17, Sfr1,
Rps27rt, S100a4, GM19558, Tuba1b, Rpl28, Kitl, Snai2, Cd63, Anxa6, Tpm4, Slc12a2, Ywhaq, Zfp36l1, Prdx4, Calu, Col5a2, Rbm3, Krtcap2, Hk1, Tgfb1i1, Rps23, Vkorc1, Rpl3, Maged2, Tceal9,
Septin2, Mrfap1, Gas5, Itm2c, Aebp1, Dnm1, Hnrnph1, Nap1l1, Lgals1, Rps19, Svil, Mmp14, Prss23, Txnip, Ssrp1, Rps7, Impdh2, Rpl10a, Gnai3, Ppib, Rbbp7, Srsf5, Foxo3, Myadm, Rpl8,
Macf1, Plpp3, App, Cxcl12, Pdcd4, Rpl27a, Rps26, Bmi1, Laptm4a, Nnt, Cryz, Dcn, Nucb1, Col6a1, Cnpy2, Mtch1, Acta2, Crabp1, Rpl37a, Hmgn1, Arpc2, Itgav, Csf1, Basp1, Gng10,
Nisch, Rplp0, Tmem165, Plpp1, Angptl2, Dynll1, Capn6, Rps10, Twsg1, Clk1, Gm11353, Ewsr1, Bgn, Cdk4, Rpl23a, Eef2, Ctdsp2, Rps18-ps6, Rpl10, Col6a3, Nfix, Npm1, B2m, Tpm1, Igsf10,
Nop53, Dap, Pdgfra, Wsb1, Meg3, Fscn1, Ppp2r1a, Actb, Serpinb6a, Copa, Hcfc1r1, Arl6ip5, Serpinh1, Prkar1a, Rtraf, Kctd10, Ly6a, Snrpe, Akr1a1, Thy1, Rps3a1, Rpl34, Mt1, Sparc, Thbs2,
Smoc2, Rps24, Sar1a, Prrx1, Hsp90b1, Vcan, Kdelr1, Sec31a, Rpl27a-ps4, Ptx3, Pnp, Pttg1ip, Rpl36, Tle5, Trim28, Itch, Rps11, Slc44a1, Nudt4, Cfl1, Actg1, Socs2, Srp14, Gnai2, Gm6570,
Lxn, Zfr, Col1a2, Cd24a, Rps5, Sgpp1, Il11ra3, Ahnak, Emp3, Lpp, Tspan4, Timp3, Rpl13, Tbrg1, Cnn3
